Gene list: betulinic acid-3281
Species: Homo sapiens
Database: Harmonizome dataset CMAP Signatures of Differentially Expressed Genes for Small Molecules
Set type: small molecule perturbation
Association: gene-small molecule associations by differential expression of gene following small molecule perturbation
Measurement: gene expression by microarray

Increased expression (99):
- ADAM17 (ADAM metallopeptidase domain 17)
- ATF3 (activating transcription factor 3)
- B9D1 (B9 domain containing 1)
- BAZ1B (bromodomain adjacent to zinc finger domain 1B)
- BHLHE40 (basic helix-loop-helix family member e40)
- BIN1 (bridging integrator 1)
- C1GALT1 (core 1 synthase, glycoprotein-N-acetylgalactosamine 3-beta-galactosyltransferase 1)
- C1orf54 (chromosome 1 open reading frame 54)
- C2CD2L (C2CD2 like)
- CAMTA2 (calmodulin binding transcription activator 2)
- CCDC85C (coiled-coil domain containing 85C)
- CD55 (CD55 molecule (Cromer blood group))
- CDC42EP1 (CDC42 effector protein 1)
- CHAC1 (ChaC glutathione specific gamma-glutamylcyclotransferase 1)
- CKLF (chemokine like factor)
- CLCF1 (cardiotrophin like cytokine factor 1)
- CORO7 (coronin 7)
- CPSF4 (cleavage and polyadenylation specific factor 4)
- CTNS (cystinosin, lysosomal cystine transporter)
- CYRIB (CYFIP related Rac1 interactor B)
- DDIT3 (DNA damage inducible transcript 3)
- DDIT4 (DNA damage inducible transcript 4)
- DNAJB9 (DnaJ heat shock protein family (Hsp40) member B9)
- DTNA (dystrobrevin alpha)
- EGR1 (early growth response 1)
- ENTPD4 (ectonucleoside triphosphate diphosphohydrolase 4)
- ETS2 (ETS proto-oncogene 2, transcription factor)
- FGFR1 (fibroblast growth factor receptor 1)
- FKBP8 (FKBP prolyl isomerase 8)
- FLT4 (fms related receptor tyrosine kinase 4)
- FSCN1 (fascin actin-bundling protein 1)
- GUSBP3 (GUSB pseudogene 3)
- HERPUD1 (homocysteine inducible ER protein with ubiquitin like domain 1)
- HMOX1 (heme oxygenase 1)
- HNRNPA0 (heterogeneous nuclear ribonucleoprotein A0)
- HOMER3 (homer scaffold protein 3)
- HPS1 (HPS1 biogenesis of lysosomal organelles complex 3 subunit 1)
- ICAM1 (intercellular adhesion molecule 1)
- INHA (inhibin subunit alpha)
- INHBE (inhibin subunit beta E)
- ITPR1 (inositol 1,4,5-trisphosphate receptor type 1)
- JUN (Jun proto-oncogene, AP-1 transcription factor subunit)
- KIAA0319L (KIAA0319 like)
- KLHL22 (kelch like family member 22)
- KMT2A (lysine methyltransferase 2A)
- KRT15 (keratin 15)
- LGALS4 (galectin 4)
- MAFF (MAF bZIP transcription factor F)
- MBNL2 (muscleblind like splicing regulator 2)
- MCF2L (MCF.2 cell line derived transforming sequence like)
- MMP19 (matrix metallopeptidase 19)
- MT1E (metallothionein 1E)
- MT1F (metallothionein 1F)
- MT1H (metallothionein 1H)
- MT1HL1 (metallothionein 1H like 1)
- MT1X (metallothionein 1X)
- MT2A (metallothionein 2A)
- MYOF (myoferlin)
- NBEAL2 (neurobeachin like 2)
- PALM (paralemmin)
- PCSK6 (proprotein convertase subtilisin/kexin type 6)
- PDE4C (phosphodiesterase 4C)
- PLK3 (polo like kinase 3)
- PMS2P2 (PMS1 homolog 2, mismatch repair system component pseudogene 2)
- POPDC3 (popeye domain cAMP effector 3)
- POU2F2 (POU class 2 homeobox 2)
- PPP1R15A (protein phosphatase 1 regulatory subunit 15A)
- PRSS53 (serine protease 53)
- RAD54B (RAD54 homolog B)
- RASAL2 (RAS protein activator like 2)
- RCAN1 (regulator of calcineurin 1)
- RELB (RELB proto-oncogene, NF-kB subunit)
- RHBDF2 (rhomboid 5 homolog 2)
- RND1 (Rho family GTPase 1)
- RNMT (RNA guanine-7 methyltransferase)
- SHFL (shiftless antiviral inhibitor of ribosomal frameshifting)
- SLC2A11 (solute carrier family 2 member 11)
- SLC30A1 (solute carrier family 30 member 1)
- SLC7A11 (solute carrier family 7 member 11)
- SMTN (smoothelin)
- SPATA2L (spermatogenesis associated 2 like)
- ST3GAL2 (ST3 beta-galactoside alpha-2,3-sialyltransferase 2)
- SYMPK (symplekin scaffold protein)
- TBX19 (T-box transcription factor 19)
- THNSL2 (threonine synthase like 2)
- TLR2 (toll like receptor 2)
- TNFAIP3 (TNF alpha induced protein 3)
- TP53I11 (tumor protein p53 inducible protein 11)
- TRPM8 (transient receptor potential cation channel subfamily M member 8)
- USF2 (upstream transcription factor 2, c-fos interacting)
- USP2 (ubiquitin specific peptidase 2)
- VPS37C (VPS37C subunit of ESCRT-I)
- ZC3H12A (zinc finger CCCH-type containing 12A)
- ZFP36L2 (ZFP36 like 2 zinc finger CCCH-type)
- ZNF34 (zinc finger protein 34)
- ZNF365 (zinc finger protein 365)
- ZNF444 (zinc finger protein 444)
- ZNF862 (zinc finger protein 862)
- ZW10 (zw10 kinetochore protein)

Decreased expression (95):
- ABHD17B (abhydrolase domain containing 17B, depalmitoylase)
- ADGRG2 (adhesion G protein-coupled receptor G2)
- AMT (aminomethyltransferase)
- APLP1 (amyloid beta precursor like protein 1)
- ARL15 (ARF like GTPase 15)
- ARRB1 (arrestin beta 1)
- ATG16L1 (autophagy related 16 like 1)
- ATP8B2 (ATPase phospholipid transporting 8B2)
- C19orf73 (chromosome 19 open reading frame 73)
- CAMKMT (calmodulin-lysine N-methyltransferase)
- CCT6B (chaperonin containing TCP1 subunit 6B)
- CDK20 (cyclin dependent kinase 20)
- CFAP44 (cilia and flagella associated protein 44)
- CLCN6 (Cl-/H+ antiporter 6)
- CLIP4 (CAP-Gly domain containing linker protein family member 4)
- CLSPN (claspin)
- CSF1R (colony stimulating factor 1 receptor)
- DNAJC28 (DnaJ heat shock protein family (Hsp40) member C28)
- DNMT3A (DNA methyltransferase 3 alpha)
- EEF2KMT (eukaryotic elongation factor 2 lysine methyltransferase)
- EIF5A2 (eukaryotic translation initiation factor 5A2)
- ELOVL4 (ELOVL fatty acid elongase 4)
- ERCC2 (ERCC excision repair 2, TFIIH core complex helicase subunit)
- EXD3 (exonuclease 3'-5' domain containing 3)
- EXOC6B (exocyst complex component 6B)
- FAM169A (family with sequence similarity 169 member A)
- FKBP10 (FKBP prolyl isomerase 10)
- FLJ11710
- FLJ22184
- FPGT (fucose-1-phosphate guanylyltransferase)
- GADD45G (growth arrest and DNA damage inducible gamma)
- GATA4 (GATA binding protein 4)
- GDAP1 (ganglioside induced differentiation associated protein 1)
- GFPT2 (glutamine--fructose-6-phosphate transaminase 2)
- GNA14 (G protein subunit alpha 14)
- GNG7 (G protein subunit gamma 7)
- GPR27 (G protein-coupled receptor 27)
- GSTA4 (glutathione S-transferase alpha 4)
- H1-4 (H1.4 linker histone, cluster member)
- H2BC17 (H2B clustered histone 17)
- H3C2 (H3 clustered histone 2)
- HOXC10 (homeobox C10)
- HTR1E (5-hydroxytryptamine receptor 1E)
- ITGA10 (integrin subunit alpha 10)
- KCTD7 (potassium channel tetramerization domain containing 7)
- KIF13B (kinesin family member 13B)
- KLF2 (KLF transcription factor 2)
- KLHL25 (kelch like family member 25)
- KLK5 (kallikrein related peptidase 5)
- LRIG1 (leucine rich repeats and immunoglobulin like domains 1)
- LY6D (lymphocyte antigen 6 family member D)
- METTL16 (methyltransferase 16, RNA N6-adenosine)
- MRPS18C (mitochondrial ribosomal protein S18C)
- MSI1 (musashi RNA binding protein 1)
- MYO1F (myosin IF)
- NHEJ1 (non-homologous end joining factor 1)
- NPM3 (nucleophosmin/nucleoplasmin 3)
- OAS3 (2'-5'-oligoadenylate synthetase 3)
- OSMR (oncostatin M receptor)
- OTUD3 (OTU deubiquitinase 3)
- OVOL1 (ovo like transcriptional repressor 1)
- PDE12 (phosphodiesterase 12)
- PHEX (phosphate regulating endopeptidase X-linked)
- PIM1 (Pim-1 proto-oncogene, serine/threonine kinase)
- PLEKHB1 (pleckstrin homology domain containing B1)
- PPP1R9A (protein phosphatase 1 regulatory subunit 9A)
- PRAMEF11 (PRAME family member 11)
- PREX2 (phosphatidylinositol-3,4,5-trisphosphate dependent Rac exchange factor 2)
- PRKCE (protein kinase C epsilon)
- PTPN14 (protein tyrosine phosphatase non-receptor type 14)
- QPCTL (glutaminyl-peptide cyclotransferase like)
- RAB3D (RAB3D, member RAS oncogene family)
- RPL23AP32 (ribosomal protein L23a pseudogene 32)
- SCD5 (stearoyl-CoA desaturase 5)
- SCUBE2 (signal peptide, CUB domain and EGF like domain containing 2)
- SDC3 (syndecan 3)
- SGCG (sarcoglycan gamma)
- SIGLEC15 (sialic acid binding Ig like lectin 15)
- SLC16A10 (solute carrier family 16 member 10)
- SLC44A1 (solute carrier family 44 member 1)
- SMPDL3B (sphingomyelin phosphodiesterase acid like 3B)
- SRPX (sushi repeat containing protein X-linked)
- TAF15 (TATA-box binding protein associated factor 15)
- TARP (TCR gamma alternate reading frame protein)
- TCHH (trichohyalin)
- TLN1 (talin 1)
- TOR4A (torsin family 4 member A)
- TPK1 (thiamin pyrophosphokinase 1)
- VEGFB (vascular endothelial growth factor B)
- WDR62 (WD repeat domain 62)
- YIF1B (Yip1 interacting factor homolog B, membrane trafficking protein)
- YJU2B (YJU2 splicing factor homolog B)
- ZBTB44 (zinc finger and BTB domain containing 44)
- ZKSCAN3 (zinc finger with KRAB and SCAN domains 3)
- ZNF205 (zinc finger protein 205)
